Organism: Homo sapiens
Source: Enrichr library LINCS L1000 Chem Pert
Set type: genes differentially expressed after treatment with a drug or compound
Resource: https://clue.io/

Up-regulated or higher (155):
NCKAP1, CACYBP, ETV2, FUT1, CCL17, CAPN1, NVL, GNB1L, CRYZ, DUSP22, MOG, FBXO9, DDX4, SOS2, DHX9, GRM4, CCL25, LINC03124, ASB9, COMMD4, ADAM23, CAPN9, POLD4, ARHGAP19, EPAS1,
NSUN5, EFCAB11, REEP5, PRKAG2, ARHGAP35, FBXO11, TNFAIP8, CASKIN2, JPT2, PROS1, CCND2, CAPN10, ATF4, YME1L1, ERVMER34-1, FAM182B, CEP76, DBP, AKR1C2, ANXA2P2, EIF1AX, ZNF148, ATF1, ARHGEF3, CRTC3,
FBLN1, APOE, SHC1, VWA7, MARS1, ADH5, NR3C1, GATA1, AFF1, CCND1, CLEC4A, AK2, AKAP13, ZNF451, VAV3, RFC5, CALM1, GYS1, CLN5, PPARG, CEBPD, AP1S1, ASPN, ALDH1L1, CRY2,
TAX1BP1, C10orf95, CA14, MLEC, HMBS, CGA, DLGAP4, KHSRP, ARID4B, CALY, CASP10, DNMT3L, CAPG, DOCK6, ENDOU, NOSIP, HDAC6, TRAPPC3, FOXRED2, CPD, BABAM2, HOMER2, TCP11L1, DMRT1, CCDC106,
BNC2, ING1, FRMPD4, COPS7A, MNAT1, ITSN2, DICER1, LAP3, SDHAF3, TRPM3, CAPN6, IGF1R, ERLIN1, LSM14A, AKT3, PNP, GCLC, ASMT, ABCB4, DECR2, MVB12B, DENR, EI24, RAD50, NPRL3,
TCTN1, CAV1, DIO3, C2CD5, RSU1, KDM4A, CDH3, ANXA2P1, HEMK1, AKR1B1, CLEC1B, CHRNG, CCDC25, MEAK7, CREB1, ENTREP3, CCHCR1, TCF7, INF2, TJAP1, GRIK1, IGHM, HSD17B11, CEP97, ADSL,
CA4, L1CAM, HNRNPH3, CDHR1, MSX1

Down-regulated or lower (83):
ADAM5 ADGRB1 ADRB2 AGGF1 AIF1 ALAD ALOX12 ALOX12B AMH ANKHD1 ANKLE2 ARF1 ARL1 ASNS ASTN1 ATP7A B4GALT7 BAHD1 BMP1 CABIN1 CAPRIN2 CASK CCNF CD58 CDHR5
CETP CHD8 CHI3L1 CHRNA4 CHST3 CLK4 CLU CNOT4 COASY COBLL1 COX5B CREBZF CRK CSGALNACT2 CYP1A1 DPP6 EED FAM120A FERMT2 FLNB FOLH1 GABPB1 GABRG2 GFI1B GIP
GNA11 GPX7 GRAMD4 GUCY1A2 H2AC4 H2AC6 H3-3B HADHB HGF HLA-DMA HMGCS1 IKBKE KIF14 KIFBP LMX1B LOC100505650 MTERF3 NCK2 NENF NPC1 NRAS P4HTM RMC1 SINHCAF SLC37A4
SLC5A6 SMNDC1 STAT5B TARBP1 TNIP1 TRAM2 TRIM2 TXNL4B

Gene list: CPC006 PC3 24H-np-001236-40.0
